# CPC008 HT29 6H-BRD-K92158425-10.0

Organism: Homo sapiens
Source: Enrichr library LINCS L1000 Chem Pert
Set type: genes differentially expressed after treatment with a drug or compound
Resource: https://clue.io/

Up-regulated or higher (72):
ADAMTS7, ADARB1, ADCK2, AGRN, AHCYL2, APMAP, ARHGAP11A, ASS1, ATF7IP, ATP6V0A1, BBIP1, C11orf71, C2CD2L, C6orf120, CA5BP1, CACNA1I, CAPN9, CARMIL1, CBLB, CCDC59, CCL4, CD44, CDC14B, CDH6, CDIP1,
CEACAM3, CEND1, CHAD, CHD8, CNOT3, CNOT8, COCH, CPNE6, CPSF7, DCAF11, DECR2, DICER1, DNPH1, DTX2, E4F1, EI24, EID1, ELL, FBXL8, FGF18, GTF2E2, HCRTR2, ID4, IFI44L, IGF2R,
IL22RA1, INF2, ITGA2B, LIG3, NEU2, NFIB, NPAS2, PHC1, PROM1, PTPRF, RADX, RTN3, SLC1A4, TAF1D, TIMM44, TIPARP, TM4SF1, TMEM156, TP53AIP1, UTP14A, ZNF148, ZZEF1

Down-regulated or lower (161):
ABCA5, ABCA6, ABCC2, ABCD2, ABCF1, ACTB, ADAM22, ADAM23, ADCY10, AGRP, AHSP, AKAP13, ALDH3B2, ALOX12, ALX3, AMDHD2, ANGPTL2, ANKRD27, ANXA5, AP3S2, APEH, APOBR, APPBP2, ARHGAP32, ARHGAP44,
ARHGEF7, ASB1, ASMT, ASPHD1, ASPN, ATG12, ATG4B, ATP8B4, ATXN7L1, AUH, AUP1, AURKA, BCAT2, BSPRY, BTG3, C2, C6orf120, CASKIN2, CASP3, CBR3, CCN2, CCNT2, CCT8, CD180, CDH1,
CDK1, CHIC2, CNIH1, COL9A2, COPS7A, CRB1, CREBBP, CRIM1, CROCC, CTRL, CTSD, CTSE, CYBB, CYLD, CYP27B1, CYP2A7, CYP4A11, CYP7B1, DAXX, DCAF8, DDIT4, DEGS1, DENND1C, DENND5B, DEPDC5,
DERA, DLEU1, DMAC2L, DNAJA3, DNALI1, DPF2, DPP6, EDNRB, EED, EGFR, EIF2B1, ELAC1, ENOPH1, ENTREP3, EVL, FBXO11, FFAR3, FKBP4, FKSG49, FLOT2, FTCD, FUT3, FUT7, GGTLC2, GJB1,
GJC2, GNA12, GOSR1, GRIK1, GYS1, HAND2, HAS1, HCG4B, HEG1, HIF1AN, HOXD10, HROB, HSD17B11, HTATSF1, ICAM1, ICAM3, IGF2R, IQGAP1, ISOC1, JADE2, JMJD6, KAT6A, KLF9, KLHL21, LIPA,
LPGAT1, MAP2K5, METRN, MNAT1, NNT, NPRL2, OXCT1, P4HTM, PAXBP1, PCM1, PHGDH, PLSCR3, PPAT, PPIL2, PRPF31, PRR15L, PSMD10, PSMD2, PTK2B, RHOV, RPN1, SH3BP5, SKIC2, SLC25A14, SMNDC1,
STAT1, STAT3, STAT5B, SYPL1, TASOR2, TIMP2, TMCO1, TOMM70, TSR3, USP14, ZNF586
